Organism: Homo sapiens
Source: Enrichr library HDSigDB Human 2021
Set type: gene signatures collected for Huntington's disease research
Resource: https://www.hdinhd.org/

Genes (51):
ABHD5, AKAP7, ANO10, BBLN, CCND2, CLPTM1, COA5, COG6, CRYBA4, CTNNAL1, CYCS, DPP8, DPY30, FAM234A, FAM76A, FBXL22, FXN, GALNT1, GCHFR, GHR, GZMM, KCNE1, KCNIP2, KMT5A, LTO1,
MAPKAPK3, MAPRE2, NACC2, NUTF2, PFKL, PGAP2, PGM5, POLR2J, POLR2J2, POLR2J3, PRKX, PRKY, PSMA3, RAB5A, RHOBTB3, SCUBE2, SIDT2, SNX4, SRL, STX7, TBC1D10C, TEF, UBAP2L, ULK2, USP39,
ZMIZ2

Gene list: Down-regulated Genes In The Heart Of Dox Treated FRDAkd Vs WT Mice At 3 Wk GSE98790
Study: GSE98790
